Differential Subtypes T1 Bladder GSE154261 1
Homo sapiens, Enrichr library RNAseq Automatic GEO Signatures Human

Study: GSE154261
Set type: genes differentially expressed between conditions of a GEO RNA-seq study

Up-regulated or higher (250):
WDR41, FBXL5, PI4K2B, NME7, AKR1B10P2, FAM149B1, NUS1, RAB12, ZNF770, FTO, DNAJB14, MTMR2, MOB1A, NACA3P, SPPL2A, SEL1L, STARD8, KPNA5, SLITRK4, RPL9, METTL21A, ATP8B5P, CGGBP1, RAB14, UBE2W,
ARLN, TRIM22, ZNG1C, UBE2N, SCOC, ZNF24, USP38, PACRGL, GABPB1, SLC30A7, IREB2, CTD-2583A14.9, MBNL3, PARP4P2, UBE2D3, RNF11, ALG10, HSPE1P3, SPRTN, REXO1L1P, ITCH, ZPR1P1, SRP72P2, AASDHPPT, ZBTB44,
TFAM, GOSR1, HMGB1P10, VPS37A, PCSK5, ORC6, SLC5A3, CD164, MAN1A2, RPS9, SULT1B1, ZBTB6, DDX6, PABPC3, CDS1, EEF1A1P9, PHB1P15, MTMR9, SFT2D2, SELENOT, NPM1P40, AIDA, SLC71A1, ELMOD2, SRSF6,
SPCS3, PRELID1P1, RP11-439L8.2, BUB3, GATC, LRRC69, POLR2M, C2CD5, RPSAP48, CENPCP1, EIF2S2P4, XIAP, DCPH1, ZNF816-ZNF321P, YME1L1, SLC25A17, MRPL19, CDC50A, RPL12P38, CFAP54, FBXO28, PCDH9, C4orf36, FGF23, BLOC1S6,
GOLGA8S, MED9, CTD-3214H19.4, EEF1A1P11, ZNF451, EEF1A1P10, MIPOL1, GRAMD4P7, CNBP, ATP6V1A, M6PR, RPL41P2, ETFB, FAM91A3P, LSM5, LPP, MORC4, UHMK1, EEF1A1P4, KLHDC10, CD47, CYSLTR1, RAB11A, RP11-290L7.5, PSMA2,
MTCO1P22, ZC3H11B, REEP3, UBE3A, RYBP, EEF1A1P24, TIFA, ETNK1, SPG7, FRK, HSP90AA6P, NEUROD1, TMED10, NEUROD2, ADAM3A, TMEM212, SLC30A6, AC004813.1, MRPS35, RP11-217O12.1, ARL5B, ZPR1, TMEM45A, SLC16A2, LRAT,
EID1, ZNF75A, TCAIM, LGMNP1, KBTBD3, ZNF121, EIF4BP7, ATP5F1EP2, ARFIP1, PANK3, PMS2P7, BMPR1B, IKZF5, UBE2K, SAMD8, PPTC7, RAP1A, PARD6B, S1PR2, TP53INP1, LPAR4, HEPACAM, JSRP1, LMOD3, FAM199X,
RP11-2C24.9, RP11-325O24.5, MARCHF6, ESCO1, UBXN7, TCEA1, AP1AR, TRMT10C, CCNG2, EEF1A1P16, SOX11, CCNY, AC008565.1, PPP3CB, RPL36A-HNRNPH2, TBC1D8B, TOMM70, LDHAP7, DDX18, AGL, ABHD13, CASP3, BTBD7P1, ASB7, FUT8,
PPP1R14BP3, TMEM106B, CREBL2, MPZL3, PCDHGA10, BTBD9, RP11-553P9.1, EEF1A1P6, YTHDF3, RP11-762I7.5, RP11-38O23.4, EEF1A1P1, RP11-889L3.4, CNOT6L, POU2F1, TPM4P1, PCGF5, ROCK1P1, MAPK14, SPCS2, PPM1A, NPB, PURB, ADO, SRSF3,
PPP4R2, RP11-497H16.5, CNOT7, EEF1A1P7, EI24, FEM1B, TPD52, SLC30A1, PSG2, CUL5, ZDHHC21, SAR1A, NAP1L1P1, ELK4, SINHCAFP3, ARPP19, FGFR1OP2, BMS1P15, HINT3, ASTN2, RPL23A, ACSM2B, CMTM6, NIPA2, DCP2

Down-regulated or lower (250):
RP11-989E6.11, ANKRD30BL, MEFV, AC005752.10, FPR2, RP11-229P13.2, PRSS40A, RP11-274B21.13, GNGT1, CTD-2651B20.5, AC004824.2, AC092933.4, AL365202.1, CTC-454I21.3, RP4-620E11.4, FAM3C2P, RP11-163E9.1, NSRP1, GGNBP1, RP11-466H18.1, MAB21L3, MT-ND6, AL353662.1, IGHVII-20-3, RP13-198D9.4,
FCN1, BEST2, AC005086.1, ATP6V0E1P1, AC073657.1, ARHGDIG, PRDM14, RP11-176H8.1, FEZF2, ZNF354B, CCDC13, RP11-250H24.2, RSPH10B, DDTL, RP11-473P24.2, IGHVII-44-2D, AC004076.7, AC129778.2, FER1L5, RP11-8L18.3, ARGFXP2, RP11-539G18.1, AC005086.3, LLNLF-173C4.1, AC026248.1,
BDKRB1, C5AR1, BLTP3A, RP11-462B18.1, PLCD4, ITGA2B, CTB-159G17.4, AC093826.1, RPS28P7, AL132640.1, RP11-536C10.3, USE1, AKR1B15, SCGB3A2, AL135745.1, RP11-58E21.1, CNPY4, PRR13P1, SAPCD1, RP11-793H13.10, AC090154.1, PLCG2, SYP, ACSM2A, SERTAD4BP,
MYCBPAP, ZMAT5, AC012314.2, IQCF3, AGGF1P8, SCTR, PLA2G4C, AC008686.1, AL138479.3, SNRNP35, RP11-690G19.4, MYH3, WDR83, AC008746.5, COX4I1P2, STAG3L1, RP1-223H12.5, WDR74, LGI1, RP11-531F16.3, HMGN1P8, AC012314.6, AC004824.1, LRRC74B, CDKL3,
TERB2, NRSN1, MT-ND4L, ARL5C, RP11-792A8.3, CFP, SWSAP1, OPN1SW, ALDH8A1, IGHVII-28-2, STUM, NDUFA3P2, GPLD1, CDH10, RP11-274B21.12, CDH18, LHFPL5, GFI1B, ZFHX3, CD6, AC009060.1, AC111200.2, KLC3, AL645728.1, SPP2,
IGHVII-44-3, AL353898.1, RP3-499B10.3, AK7, PYGM, ZC3H11D, AC008810.1, EFCAB12, AC005086.2, TMEM145, PTCH2, PATE2, PDZD7, PHB1P6, AL596220.1, ABCC9, CCDC9, SLC38A6, RP11-47I22.4, ZP3, FLJ42102, CCDC83, HTR3B, ZNF157, GJD4,
PPEF2, CTD-3006G17.2, ITGB3BP, RSPH10B2, RP11-572P18.1, AC131263.1, RASL10B, RP11-22B23.2, RP11-680E19.1, CTD-2568A17.1, LINC00674, IGHVII-23-1, USP29, CTB-159G17.3, MCOLN1, ADAMTS7P4, GEMIN2, SLC35G5, AC068134.10, H2BC20P, NECTIN4-AS1, LRRC74BNL, GPR85, HNRNPA1P3, SNRPGP4,
BNIP3P37, TRIML2, LPAL2, AC007347.1, MICA, H2BC12, AC008759.1, RP11-269G24.7, RP11-759F5.1, GUSBP9, GLRA1, AC003989.3, ZNF200, MLIP, GTF2IP7, ASLP1, RP4-777O23.3, KIF19, RP1-76C18.1, ACP7, FBXW12, ACER1, RPL23AP42, PNLIPP1, TMC2,
NUDT4P2, CH17-60O17.11, LMNTD1, EIF1AXP1, HSD11B1L, CELA3B, RP11-927P21.7, MT-ATP8, C1QTNF3-AMACR, C2orf92, HSPE1P13, AC012314.5, ST8SIA6, AL691477.1, AC079753.4, RP11-551L14.4, KCNE1, AC004057.1, RP11-526A4.1, AC004953.1, DYDC1, AC012314.4, AC008914.1, CACNA1A, RP11-514P8.6,
WFDC11, CELA2A, CTB-50E14.5, SACK1A, IGSF5, RNY4P13, RP4-631H13.6, DNAJC19P5, SNRPGP18, AC012314.1, CCDC200, KCTD19, RPL21P122, CPLX4, SH3GL1P1, PCSK2, CLEC4C, RP11-1109M24.13, KLKP1, IGHVII-30-43, NUDT4B, AC012314.3, FTLP6, AC007326.1, FBXO15
